LJP006 MCF10A 3H-AZD-5438-3.33
Homo sapiens, Enrichr library LINCS L1000 Chem Pert

Set type: genes differentially expressed after treatment with a drug or compound
Resource: https://clue.io/

Up-regulated or higher (55):
- ADIRF (adipogenesis regulatory factor)
- AHCY (adenosylhomocysteinase)
- ALDH5A1 (aldehyde dehydrogenase 5 family member A1)
- ANK3 (ankyrin 3)
- ANOS1 (anosmin 1)
- ANXA11 (annexin A11)
- ASAH1 (N-acylsphingosine amidohydrolase 1)
- BGN (biglycan)
- BHLHE40 (basic helix-loop-helix family member e40)
- CCND1 (cyclin D1)
- CDH2 (cadherin 2)
- CFB (complement factor B)
- CLIC5 (CLIC family member 5)
- COBL (cordon-bleu WH2 repeat protein)
- COL3A1 (collagen type III alpha 1 chain)
- COMP (cartilage oligomeric matrix protein)
- CXCL8 (C-X-C motif chemokine ligand 8)
- DDX3Y (DEAD-box helicase 3 Y-linked)
- DOK5 (docking protein 5)
- EEF1A2 (eukaryotic translation elongation factor 1 alpha 2)
- FLNB (filamin B)
- GPM6A (glycoprotein M6A)
- LAPTM4B (lysosomal protein transmembrane 4 beta)
- LTBP3 (latent transforming growth factor beta binding protein 3)
- MAGEA3 (MAGE family member A3)
- MAGEA6 (MAGE family member A6)
- MAP7 (microtubule associated protein 7)
- MDFIC (MyoD family inhibitor domain containing)
- ME1 (malic enzyme 1)
- MMP3 (matrix metallopeptidase 3)
- MXRA5 (matrix remodeling associated 5)
- MYO5C (myosin VC)
- MYOF (myoferlin)
- NDUFAF3 (NADH:ubiquinone oxidoreductase complex assembly factor 3)
- NEBL (nebulette)
- NTS (neurotensin)
- PODXL (podocalyxin like)
- POSTN (periostin)
- PRAME (PRAME nuclear receptor transcriptional regulator)
- PYCARD (PYD and CARD domain containing)
- RETREG1 (reticulophagy regulator 1)
- S100P (S100 calcium binding protein P)
- SATB2 (SATB homeobox 2)
- SCNN1A (sodium channel epithelial 1 subunit alpha)
- SCUBE2 (signal peptide, CUB domain and EGF like domain containing 2)
- SDC2 (syndecan 2)
- SLC26A2 (solute carrier family 26 member 2)
- SLC39A6 (solute carrier family 39 member 6)
- SORD (sorbitol dehydrogenase)
- SPON1 (spondin 1)
- TFF1 (trefoil factor 1)
- TNFAIP6 (TNF alpha induced protein 6)
- TPD52 (tumor protein D52)
- TSPAN13 (tetraspanin 13)
- UQCRH (ubiquinol-cytochrome c reductase hinge protein)

Down-regulated or lower (97):
ADM, ADRB2, ARID4B, AURKA, AUTS2, BACH1, BTG1, CCL5, CCNA2, CCNG2, CD8A, CDCA4, CDKN1B, CEBPD, CGRRF1, CITED2, CKS2, CMAHP, CREBBP, DBF4, DENND1B, DKK3, DNAJB1, DST, DUSP1,
DUSP5, DUSP6, DYRK2, EIF5, ENC1, FGL2, FHL2, FOXO3, FZD7, GADD45A, GATM, GCLC, GNLY, GPR37, GPR87, GZMH, HAUS3, HOXA1, HOXA5, HSPA6, ID1, IER5, IGF2BP3, IGFBP6, IGKV1-5,
JCHAIN, KCTD12, KDM5B, KLK5, KRT14, LRIF1, MAFB, MEIS2, MYBL1, MYC, NFIL3, NIBAN1, NKG7, PDGFA, PEG10, PELO, PLEKHF2, PLK2, PMAIP1, PTGER4, RAP2B, RGS2, RPP38, S100A8, SERPINE1,
SESN1, SFRP1, SLC38A2, SMAD3, SMURF2, SOX4, SPATS2, STIL, TARP, TFAP2A, TGFBR2, TGIF1, TLE4, TLK2, TP53BP2, TSC22D3, TUBA1A, TUBA4A, TUBB2A, USP1, YKT6, ZFP36L2
